Organism: Homo sapiens
Source: Enrichr library Drug Perturbations from GEO
Set type: genes differentially expressed after treatment with a drug or compound
Resource: http://www.ncbi.nlm.nih.gov/geo/

Up-regulated or higher (178):
ACLY, ACTB, ACTG1, ACTN4, AKR1B1, AKR1B10, AKR1C1, AKR1C2, AKR1C3, ALDH1A1, ALDH3A1, ALDH3B1, AMZ2, ANXA2P2, ANXA5, AP2B1, ARMC1, ATP5PB, ATXN10, BEX3, BSG, BZW1, CALM2, CANT1, CANX,
CAPNS1, CAPRIN1, CCNG1, CCT4, CCT5, CDKN1A, CFL1, CHMP3, CLNS1A, CMC2, CRELD2, CSRP1, CXCL5, DCBLD2, DDB2, DKK1, DSTN, DYNLL1, EEF1A1, EIF2AK1, ENO1, ERF, ERH, FAM120A, FAT1,
FHL2, FKSG49, FTH1P5, FTL, G6PD, GABARAPL2, GAPDH, GDF15, GRINA, H2AZ1, HACD3, HAX1, HMGB1, HMGN1, HNRNPA1P10, HNRNPH1, HSP90AA1, HSP90AB1, HSPA5, HSPA8, HSPE1, HUWE1, ID3, IGFBP4, IRAK1,
KPNA2, KRT10, KYNU, LAPTM4B, LARP1, LDHA, LDHB, LOC100507328, MAP2K1, MET, MIF, MRPL24, MYH9, NBPF10, NBPF14, NBPF15, NONO, NPTN, NUCLEOLIN, OAZ1, OPHN1, PCLAF, PCNA, PEPD, PHLDA3,
PLAU, PLK2, PLOD3, PLS3, PMPCB, POMP, POMZP3, PPIA, PPIF, PRDX1, PRMT1, PRSS23, PSMA3, PSMA4, PTGES3, PTPRO, QDPR, RACGAP1, RHOA, RLIM, RPA1, RPL11, RPL21, RPL23A, RPL24,
RPL26, RPL27A, RPL37, RPL39, RPLP0, RPS11, RPS13, RPS16, RPS2, RPS23, RPS24, RPS27, RPS27A, RPS27L, RPS3, RPS3A, RPS4Y1, RPS6, RPSA, RRM1, RRS1, RTRAF, S100A10, SCAMP3, SEPTIN2,
SHC1, SLC25A3, SPCS1, SPR, SRP9, STOM, SUMO2, SUPT16H, TBCB, TM9SF2, TMA7, TMEM14B, TNFRSF10B, TPT1, TRIM28, TRIM37, TUBA1B, TUBA1C, TUBB3, TXNRD1, UBB, UBC, UBE2V1, UQCR10, YBX1,
YWHAE, YWHAQ, ZWINT

Down-regulated or lower (422):
AARS1, AATF, ADAR, ADIPOR2, ADSL, AHCY, AHNAK, ALCAM, ALDOA, ANP32B, ANXA8, AP2M1, AP2S1, ARL2, ARMCX6, ARPC1A, ARPC5L, ASPM, ATF4, ATIC, ATOX1, ATP5F1A, ATP5F1B, ATP5F1C, ATP5MC1,
ATP5MC2, ATP5MG, ATP5MJ, ATP5PD, ATP5PO, ATP6AP1, ATP6V1E1, ATP6V1G1, AURKA, BANF1, BLOC1S5, BOLA2, BSCL2, BUD23, BZW2, C19orf53, CAP1, CARS1, CCDC86, CCNB1, CCND3, CCT2, CCT7, CD24, CD99,
CDC123, CDC20, CDC25B, CDIPT, CDK4, CDKN3, CERS2, CKS2, CLTC, CNOT7, CNPY2, COASY, COPS3, COPZ1, COQ9, COX17, COX4I1, COX5A, COX6A1, COX6B1, COX6C, COX7A2, COX7B, COX7C, COX8A,
CRIP1, CRYZ, CSGALNACT1, CSNK2B, CTDNEP1, CTNNAL1, CTSL, CUTA, CYBA, CYC1, DCTN3, DCTPP1, DDX21, DDX39A, DDX41, DDX47, DENR, DIABLO, DKC1, DYNC1H1, ECHS1, EIF2S2, EIF3B, EIF3CL, EIF3E,
EIF3G, EIF3H, EIF3I, EIF3K, EIF3L, EIF4A1, EIF4G2, EIF6, ELOB, EMC8, ENY2, ERP29, ESPL1, ETFA, ETFB, FAM32A, FBL, FBXO17, FKBP2, FKBP9, FLNB, FOSL1, FOXM1, FTSJ3, FZD2,
GALNT14, GARS1, GBA1LP, GEMIN6, GHITM, GLA, GLO1, GLRX5, GNAS, GNG12, GNG5, GPI, GPRC5A, GSTO1, H3-3B, HADHB, HDGF, HEBP1, HEXB, HINT1, HJURP, HLA-A, HMGN2, HMGN3, HPCAL1,
HSD17B10, HSPA14, HSPB1, HSPD1, IARS2, IDH3B, IER2, IFRD2, ILK, IMPDH2, ITGAE, JPT1, JTB, KARS1, KCMF1, KIF18B, KRT18, KRT81, LAMP1, LAMTOR5, LASP1, LGALS1, LRRC47, LRRC59, LSM1,
LTA4H, MANF, MAP1B, MCM2, MCM5, MCM7, MCTS1, MDH1, MEA1, METTL17, MLEC, MLLT11, MLPH, MPRIP, MRPL12, MRPL33, MRPS2, MRPS35, MRTO4, MT1H, MT1X, MT2A, MTCH1, MTCH2, MTCL1,
MTHFD1, MTIF2, MYBL2, MYL12B, NACA, NAT10, NDUFA1, NDUFA13, NDUFAB1, NDUFB2, NDUFC2, NDUFS3, NDUFS6, NDUFV2, NELFE, NFKBIA, NHP2, NME1, NME1-NME2, NME4, NNMT, NOL11, NOP10, NOP53, NRDC,
NUP107, NUP85, NXF1, NXT1, ODC1, P4HB, PA2G4, PABPC3, PABPC4, PACSIN2, PALM2AKAP2, PARK7, PARL, PARN, PDHA1, PES1, PFDN2, PFDN5, PFKP, PGAM1, PHB1, PITPNB, PLK1, PLP2, PNMA1,
POLR2I, POLR2J, POLR2L, POP5, PPA1, PPM1G, PPP1CA, PPP1CC, PPP1R14B, PRDX6, PRMT5, PRPF8, PRR11, PRR13, PSAP, PSMA5, PSMA7, PSMB3, PSMB4, PSMB6, PSMC1, PSMC5, PSMD1, PSMD14, PSMD2,
PSMD4, PSMD8, PSMG2, PTBP1, PTMA, PTMAP5, PTPA, PTTG1, PUF60, PUM3, PUS7, PYGB, QARS, RAB13, RAB5C, RAB5IF, RAN, RARS1, RBBP7, RBCK1, RBM14, RBM47, RNH1, RPL10A, RPL13A,
RPL13AP6, RPL14, RPL15, RPL17, RPL18AP3, RPL19, RPL23, RPL26L1, RPL28, RPL29, RPL3, RPL30, RPL31, RPL34, RPL35, RPL36, RPL36A, RPL36AL, RPL4, RPL41, RPL5, RPL6, RPL8, RPL9, RPLP1,
RPN2, RPS12, RPS15A, RPS19, RPS20, RPS26, RPS4X, RPS5, RPS7, RRAS, RUVBL2, S100A11, S100A4, S100A6, SCRN1, SEC13, SEC61B, SEM1, SERPINB6, SERPINE1, SF3B2, SFPQ, SHMT2, SLC25A5, SLC25A6,
SLC38A1, SLC7A5, SLIRP, SMARCE1, SNRNP25, SNRPA, SNRPD2, SNRPD3, SPATA20, SQOR, SRPRB, SRSF2, SRSF9, SSRP1, STOML2, STRA13, SYNGR2, TALDO1, TARS1, TAX1BP3, TCEA1, TENT4A, TGFBI, TIMCC, TIMM10,
TIMM8B, TIMP1, TKT, TMED9, TMEM14A, TMEM223, TMSB10, TMSB4X, TNPO1, TOMM6, TOMM7, TOMM70, TPI1, TPX2, TRAP1, TRIB3, TRIP13, TSEN34, TTC19, TUBA1A, TUBA4A, TUFM, TXNL1, TXNL4A, UBA1,
UBA52, UBE2E1, UBE2S, UBL4A, UBR4, UCHL1, UQCRC1, UQCRC2, UQCRQ, USP11, VAPA, VAT1, VDAC2, VOPP1, VPS35, VTI1B, XPO1, YARS1, YTHDF1, ZMPSTE24, ZNF580, ZNF706

Gene list: carboplatin DB00958 human GSE7035 sample 3060
Study: GSE7035
